BRD-K19220233_JNK-9L_HME1_3_h_10_um
Homo sapiens, Harmonizome dataset LINCS L1000 CMAP Signatures of Differentially Expressed Genes for Small Molecules

Set type: small molecule perturbation
Association: gene-small molecule associations by differential expression of gene following small molecule perturbation
Measurement: gene expression by L1000 assay

Increased expression (26):
- CPE (carboxypeptidase E)
- IKZF1 (IKAROS family zinc finger 1)
- ZBTB16 (zinc finger and BTB domain containing 16)
- SERPINB6 (serpin family B member 6)
- PDZD2 (PDZ domain containing 2)
- ACLY (ATP citrate lyase)
- ARHGAP15 (Rho GTPase activating protein 15)
- GALNT12 (polypeptide N-acetylgalactosaminyltransferase 12)
- PRKACB (protein kinase cAMP-activated catalytic subunit beta)
- PLAAT3 (phospholipase A and acyltransferase 3)
- TOX (thymocyte selection associated high mobility group box)
- SCG2 (secretogranin II)
- GULP1 (GULP PTB domain containing engulfment adaptor 1)
- GRIA2 (glutamate ionotropic receptor AMPA type subunit 2)
- OSBPL10 (oxysterol binding protein like 10)
- ITM2A (integral membrane protein 2A)
- RHOBTB3 (Rho related BTB domain containing 3)
- TSC22D3 (TSC22 domain family member 3)
- PTGS1 (prostaglandin-endoperoxide synthase 1)
- PLAC8 (placenta associated 8)
- IGFBP2 (insulin like growth factor binding protein 2)
- CHL1 (cell adhesion molecule L1 like)
- TFPI (tissue factor pathway inhibitor)
- KCNMA1 (potassium calcium-activated channel subfamily M alpha 1)
- 1060P11.3
- ASS1 (argininosuccinate synthase 1)

Decreased expression (52):
- ADRB2 (adrenoceptor beta 2)
- BTG2 (BTG anti-proliferation factor 2)
- CBLB (Cbl proto-oncogene B)
- CCL20 (C-C motif chemokine ligand 20)
- CD9 (CD9 molecule)
- CDCA4 (cell division cycle associated 4)
- CKAP4 (cytoskeleton associated protein 4)
- DICER1 (dicer 1, ribonuclease III)
- DSP (desmoplakin)
- DUSP6 (dual specificity phosphatase 6)
- EIF5 (eukaryotic translation initiation factor 5)
- EPHA3 (EPH receptor A3)
- FASTKD5 (FASTK mitochondrial RNA regulator 5)
- FERMT1 (FERM domain containing kindlin 1)
- GPR183 (G protein-coupled receptor 183)
- HES1 (hes family bHLH transcription factor 1)
- HHEX (hematopoietically expressed homeobox)
- HMGA2 (high mobility group AT-hook 2)
- HMOX1 (heme oxygenase 1)
- ICAM1 (intercellular adhesion molecule 1)
- IER3 (immediate early response 3)
- IGHD (immunoglobulin heavy constant delta)
- IGHM (immunoglobulin heavy constant mu)
- INHBA (inhibin subunit beta A)
- JAG1 (jagged canonical Notch ligand 1)
- JUN (Jun proto-oncogene, AP-1 transcription factor subunit)
- JUNB (JunB proto-oncogene, AP-1 transcription factor subunit)
- KCNJ15 (potassium inwardly rectifying channel subfamily J member 15)
- KCTD12 (potassium channel tetramerization domain containing 12)
- KRT7 (keratin 7)
- LAMC2 (laminin subunit gamma 2)
- LMNA (lamin A/C)
- LTB (lymphotoxin beta)
- LTBP2 (latent transforming growth factor beta binding protein 2)
- MAT2A (methionine adenosyltransferase 2A)
- MYC (MYC proto-oncogene, bHLH transcription factor)
- NGRN (neugrin, neurite outgrowth associated)
- PBX3 (PBX homeobox 3)
- PPIF (peptidylprolyl isomerase F)
- PPP2CB (protein phosphatase 2 catalytic subunit beta)
- RELB (RELB proto-oncogene, NF-kB subunit)
- SDC4 (syndecan 4)
- SGK1 (serum/glucocorticoid regulated kinase 1)
- SLPI (secretory leukocyte peptidase inhibitor)
- SMAD7 (SMAD family member 7)
- SOX4 (SRY-box transcription factor 4)
- SPHK1 (sphingosine kinase 1)
- TACSTD2 (tumor associated calcium signal transducer 2)
- TJP2 (tight junction protein 2)
- TNFAIP2 (TNF alpha induced protein 2)
- TNFAIP3 (TNF alpha induced protein 3)
- UGCG (UDP-glucose ceramide glucosyltransferase)
